Torkinib_SW 1271
Homo sapiens, Harmonizome dataset Tahoe Therapeutics Tahoe 100M Perturbation Atlas

Torkinib perturbation in SW 1271 cell line (Tahoe Therapeutics)

Set type: drug perturbation
Association: gene-drug perturbation associations by differential expression of gene following drug perturbation
Measurement: gene expression by RNA-seq

Increased expression (100):
HSP90AA1, POTEF, SQSTM1, HSP90AB1, INTS6, LDHA, ZSWIM6, SMAD3, CRIM1, SLC2A3, SPTAN1, RPS12, LOC102724023, HSP90B1, HIVEP2, ANXA1, BIRC3, ANO6, ABL2, PALM2AKAP2, EEF1A1, HSPA8, HNRNPA2B1, ERO1A, SH3KBP1,
TPI1, HNRNPH1, YWHAZ, PPP1R15A, ABTB2, CALR, BZW1, LOC112694756, CPNE1, NPM1, EGFR, MSN, NFE2L2, RUNX1, HSPD1, NAP1L1, APLP2, YWHAG, B2M, MYOF, ANGPTL4, RPLP1, RPLP0, ENO1, CD59,
DNAJA1, SET, ADM, RPL37, TIPARP, MBNL2, YWHAE, RPS3, SERINC3, RPS6, ASAP2, OXSR1, MCL1, LCOR, MDGA2, RPL23, RPL3, ZFAND3, CDK6, MYH9, ANKRD37, CANX, TOM1L2, NR4A3, GPRC5A,
STAT3, TTC3, HNRNPC, CTBP2, ATP2B4, SYNJ2, EIF5, KTN1, PARP14, DDX5, NFE2L1, CXCL8, ARHGAP21, SIK2, DNAJB1, PMEPA1, IRF1, SEPTIN9, TES, EZR, FTL, TJP1, NFAT5, ZFP36L1, ITGAV

Decreased expression (100):
GAPDH, IGFBP3, TAS2R14, RBM39, ZMYND8, CNOT2, SPAG9, THSD4, DNER, PHLDB2, TRPC4AP, TAF15, ABL1, NALCN, RIN2, IMMP2L, TMEM123, YBX3, PDE8A, MKI67, STRN3, SMC4, SETD5, NCOR1, RSF1,
MAPKAP1, ARHGEF28, DIAPH3, RNF213, CBFA2T2, AKAP10, TANC2, AGAP1, TAF1D, GNAS, RB1CC1, RAB3GAP1, AP3B1, PCCA, SEMA4B, RICTOR, TOP2A, ANKRD28, ZNF644, RAB7A, ZBTB20, ZNF609, PRRC2B, WAC, ZNF292,
DDX17, CKAP2, EFNA5, BCAS3, IGF2, BPTF, ATG7, MIS18BP1, SREK1, MAP3K5, NCOA6, RBM25, FAF2, MNAT1, ETV6, ATM, MAP4K5, LCORL, ITGB1, ATF7IP, HJURP, PNISR, DOCK4, NEMF, GLCCI1,
FER, UBE2E2, NF1, FBXL17, ATXN2, TBC1D8, BDP1, SCD, THOC2, TPST1, KIAA1328, BIRC6, MYCBP2, KIF23, BAZ2A, GOSR1, BASP1, SLC25A37, SIPA1L3, NIPBL, SEMA3A, MBD5, ATG10, PCED1B, CD2AP
